Organism: Homo sapiens
Source: Enrichr library LINCS L1000 Chem Pert
Set type: genes differentially expressed after treatment with a drug or compound
Resource: https://clue.io/

Up-regulated or higher (63):
- ADAM23 (ADAM metallopeptidase domain 23)
- ADCY2 (adenylate cyclase 2)
- ADH5 (alcohol dehydrogenase 5 (class III), chi polypeptide)
- AK2 (adenylate kinase 2)
- AKAP13 (A-kinase anchoring protein 13)
- AQP1 (aquaporin 1 (Colton blood group))
- ASB4 (ankyrin repeat and SOCS box containing 4)
- ASMTL (acetylserotonin O-methyltransferase like)
- ASRGL1 (asparaginase and isoaspartyl peptidase 1)
- ATP2B1 (ATPase plasma membrane Ca2+ transporting 1)
- C1orf56 (chromosome 1 open reading frame 56)
- C5 (complement C5)
- CA4 (carbonic anhydrase 4)
- CAPRIN1 (cell cycle associated protein 1)
- CASP10 (caspase 10)
- CCL25 (C-C motif chemokine ligand 25)
- CCL5 (C-C motif chemokine ligand 5)
- CCR9 (C-C motif chemokine receptor 9)
- CDH3 (cadherin 3)
- CHRNA2 (cholinergic receptor nicotinic alpha 2 subunit)
- CLCNKB (chloride voltage-gated channel Kb)
- CLN5 (CLN5 lysosomal BMP synthase)
- DPF2 (double PHD fingers 2)
- EHMT1 (euchromatic histone lysine methyltransferase 1)
- EIF1AX (eukaryotic translation initiation factor 1A X-linked)
- FAM149B1 (family with sequence similarity 149 member B1)
- FAM153A (family with sequence similarity 153 member A)
- FRMPD1 (FERM and PDZ domain containing 1)
- H2BC8 (H2B clustered histone 8)
- HDAC6 (histone deacetylase 6)
- HNRNPH3 (heterogeneous nuclear ribonucleoprotein H3)
- HSD17B11 (hydroxysteroid 17-beta dehydrogenase 11)
- IDH3A (isocitrate dehydrogenase (NAD(+)) 3 catalytic subunit alpha)
- IL6ST (interleukin 6 cytokine family signal transducer)
- JMJD7 (jumonji domain containing 7)
- KAT7 (lysine acetyltransferase 7)
- KAZN (kazrin, periplakin interacting protein)
- KCNMA1 (potassium calcium-activated channel subfamily M alpha 1)
- KHDRBS3 (KH RNA binding domain containing, signal transduction associated 3)
- KRT10 (keratin 10)
- L1CAM (L1 cell adhesion molecule)
- MTERF3 (mitochondrial transcription termination factor 3)
- NFIB (nuclear factor I B)
- NPHP4 (nephrocystin 4)
- POLD4 (DNA polymerase delta 4, accessory subunit)
- POLR1HASP (POLR1H antisense, pseudogene)
- PPP1R14B (protein phosphatase 1 regulatory inhibitor subunit 14B)
- PRAF2 (PRA1 domain family member 2)
- PRY (PTPN13 like Y-linked)
- PTK2B (protein tyrosine kinase 2 beta)
- RETREG2 (reticulophagy regulator family member 2)
- RPL18 (ribosomal protein L18)
- SLC27A3 (solute carrier family 27 member 3)
- SMNDC1 (survival motor neuron domain containing 1)
- ST3GAL6 (ST3 beta-galactoside alpha-2,3-sialyltransferase 6)
- ZNF839 (zinc finger protein 839)
- ZNF84 (zinc finger protein 84)
- ZNF93 (zinc finger protein 93)
- ZNHIT1 (zinc finger HIT-type containing 1)
- ZNRF4 (zinc and ring finger 4)
- ZP2 (zona pellucida glycoprotein 2)
- ZPBP (zona pellucida binding protein)
- ZRSR2 (zinc finger CCCH-type, RNA binding motif and serine/arginine rich 2)

Down-regulated or lower (21):
- HROB (homologous recombination factor with OB-fold)
- ISL1 (ISL LIM homeobox 1)
- DAXX (death domain associated protein)
- OXCT1 (3-oxoacid CoA-transferase 1)
- TCP1 (t-complex 1)
- RPN1 (ribophorin I)
- IFNA2 (interferon alpha 2)
- ASGR2 (asialoglycoprotein receptor 2)
- STAT5B (signal transducer and activator of transcription 5B)
- MAPKAPK2 (MAPK activated protein kinase 2)
- PPP1R17 (protein phosphatase 1 regulatory subunit 17)
- NTRK2 (neurotrophic receptor tyrosine kinase 2)
- LPGAT1 (lysophosphatidylglycerol acyltransferase 1)
- ANK1 (ankyrin 1)
- CTDP1 (CTD phosphatase 1)
- TFDP1 (transcription factor Dp-1)
- PRKAR1A (protein kinase cAMP-dependent type I regulatory subunit alpha)
- FHL2 (four and a half LIM domains 2)
- ATXN7L1 (ataxin 7 like 1)
- IL13RA1 (interleukin 13 receptor subunit alpha 1)
- ADAM18 (ADAM metallopeptidase domain 18)

Gene set: CPC013 PC3 6H-BRD-K35638681-10.0
